BB-19-ZK81_10uM
Homo sapiens, Harmonizome dataset NIBR DRUG-seq U2OS MoA Box Gene Expression Profiles

Dose=10uM, 2,4-Dihydro-4-(phenylmethyl)-5-(3-pyridinyl)-3H-1,2,4-triazole-3-thione, Dopamine beta-monooxygenase Inhibitors targeting DBH (Novartis, 667615)

Link: https://pubchem.ncbi.nlm.nih.gov/compound/667615
Set type: drug perturbation
Association: gene-drug perturbation associations by differential expression of gene following drug perturbation
Measurement: gene expression by RNA-seq

Increased expression (2):
- RPL28 (ribosomal protein L28)
- MYL6 (myosin light chain 6)

Decreased expression (2):
- GGCX (gamma-glutamyl carboxylase)
- ADGRB2 (adhesion G protein-coupled receptor B2)
